Organism: Homo sapiens
Source: Harmonizome dataset LINCS L1000 CMAP CRISPR Knockout Consensus Signatures
Set type: gene perturbation
Association: gene-gene associations by differential expression of gene A following perturbation of gene B
Measurement: gene expression by L1000 assay

Increased expression (242):
SMC1A, MX1, IFI27, CASP10, TSPAN8, RPS4Y1, LGALS13, IFI44L, XIC, MSLN, LCN2, IFIT1, HBB, LEF1, PLK1, NLGN4X, CLIC5, S100A8, DEGS1, IFI44, SORD, SPINK1, NPTX2, CHAC1, ABCA8,
MMP1, NID1, S100A7, S100A9, NELL2, PSMD4, CYP4B1, ALOX5, AGR2, CFI, SPON2, COL11A1, LAMC1, PTCH1, CD99, ADGRF5, CLEC2B, EVI2A, PAK1, COL10A1, EMP2, PSAT1, LRRC15, IFI16, NDNF,
FLRT3, OAS3, LTF, ADGRG2, PLAT, ZBTB18, FABP4, THBS1, DAPK1, PPARG, STEAP1, S100P, CHRDL1, CASP1, MET, GSTO1, SORL1, LAMB1, SCNN1A, PLAAT3, ADIRF, G0S2, NVL, MMP10, ISG15,
SLC39A8, FCGR2A, C7, NSG1, CALCB, HSDL2, AEBP1, CXCL1, SLPI, OAS1, STON1, FCGR3B, ZDHHC11, EIF1AY, CXCL14, IGF1, KLK10, ADD3, ITGA4, ATP1A2, SLCO1B3, CALCA, IFITM1, FST, PYCARD,
CD52, S100A12, CAV1, CST1, COL1A2, SLC1A1, RGS5, RGS10, HS3ST1, LRP4, OSBPL3, CD93, GPX2, ENPP4, MMP11, LAMA4, DPYSL3, TXN, AQP1, FAR2, ACSL5, OAS2, SCUBE2, ADAR, CSTA,
MXRA5, SPON1, GPX1, AQP3, PELI1, PIR, REEP1, LOX, SLAMF7, HGF, SYBU, VPS28, YBX3, LAPTM4B, CD48, PDZK1, CEACAM6, PLIN2, CRISPLD2, MAL, DHRS3, VWF, PCMTD2, TAP1, THBS2,
ANXA1, EAPP, HERC5, CXADR, ANXA4, AGTPBP1, HLA-C, RET, NID2, RMND5A, LYPD1, PCSK5, GPRC5A, QPCT, ITPR3, SORBS1, EDNRB, TNFAIP6, CLGN, FAM111A, CNIH4, XAF1, SERPINF1, TXNIP, AHNAK2,
MMP7, GNAS, ADH1B, MBD1, CYTIP, BPHL, MTUS1, ASPN, MYH11, TFPI2, GYG2, ITPRID2, HTRA1, MAFB, HOXC6, LAMP3, PSMA6, IFI6, PRPF4, TM9SF3, DDX11, SEMA4D, CAMK2N1, GREM1, ETS2,
ZNF586, DCK, STXBP2, LST1, C3, BTG2, TFRC, PPBP, HSD11B1, INHBA, MATN2, SEL1L, CD36, APOL1, LXN, PSMB9, CYP2B6, NDC80, TMED5, CYP39A1, KDM6A, RPA3, TMEM176B, FRZB, ARHGDIB,
SKAP2, APOD, ASS1, GZMK, UBE4A, OPHN1, ANOS1, GPM6B, PLAU, NDUFB5, TMEM255A, TFPI, SEPTIN10, CLC, LGALS2, IL7R, IL33

Decreased expression (232):
SSBP2, RRS1, PEG10, COG7, TIMM22, PLOD2, NEAT1, NUPR1, DLK1, CA2, WDR7, MT1G, MGLL, MT1X, ZNF652, MMP9, IKBKE, PEG3, IGFBP5, F3, KRT14, PDE8B, KANK2, SFTPB, CLU,
SPIB, LITAF, NRCAM, MT1F, ATP6V1D, SGK1, MT1E, NDRG2, NFATC3, CRABP1, CRLF1, ADAMDEC1, NOTCH2NLA, CXCL13, AUTS2, EXOSC4, HSD11B2, KLF9, SLC16A1, KDM5D, CA11, NBPF10, PKM, SERPINB2, MGP,
FRY, IL32, SLC5A6, COL9A3, SLC24A3, ZNF91, BTF3P11, ETHE1, KRT5, PLPP3, CAPG, CPE, PFN2, DST, ID3, GRAMD2B, GABRP, LUC7L3, MS4A12, CUX1, RSL1D1, NFAT5, BSG, CD79A, MPPED2,
TNNT1, BEX4, ATP6V0E2, DAB2, TBL1X, TNC, CADM1, PAX5, SOCS1, TLK2, ACTN1, RHOBTB3, IL21R, CLDN8, SIX3, NAV2, FGFR1, RPS5, PADI2, RELB, SGCE, FPGS, MS4A1, GADD45G, DMXL2,
PCDH9, STC2, GRIA2, EFHD1, RGS13, SPHK1, LRBA, SOX9, SFTPA2, HMGCS2, APLP2, TOX, CXCR5, PHACTR2, PGAM1, TSPAN5, KRT81, KCNN4, RRBP1, BCL2A1, TLE4, LYZ, TCL1A, KRT16, CLCA1,
ENPP2, CD79B, SH3BGRL, DUSP2, ZG16, SORBS2, CHKB, GLS, ADCY9, ITM2A, SPRY2, SRRM2, COL2A1, CREB3L2, H2AC25, POLDIP2, TSPOAP1, GAREM1, DSP, ADGRL2, BANF1, LYRM4, RND3, NOTCH2, SLC6A8,
ENTPD4, LRIG1, JUNB, H1-0, PTRH2, DNMBP, ABCG1, HSPB1, VEGFC, MARCKS, CSRP3, EFNB2, GARS1, RNF167, SLC26A2, IL17RB, HOXC10, CCNB1IP1, COX7A2L, PBX3, SETD5, ATP5MJ, PLCB3, TGFB1, MUC5B,
KRT15, PTPRCAP, MSMO1, ATP8A1, GPM6A, MXRA7, PDE2A, SKIC8, SIDT2, LTB, CD27, MRPL40, CNOT4, CXCL12, LRRC8D, DUSP5, NCOA1, PRSS21, PLA2G2D, SOBP, ACSL1, ERBB4, ROGDI, EVL, EFNA3,
SPRED2, BCL3, CAPN6, EXPH5, MACF1, RTL8C, SNX1, GALNT1, GSTA4, TCF4, RIPOR2, KRT23, TTC28, GFUS, BCL11A, PLD3, MRTO4, ENO1, ARHGEF7, TXLNA, MBD2, IFRD2, ARMCX1, TWF2, TMEM131L,
PLAGL1, MRPS12, ARB2A, LONP2, CA12, SLTM, DIO2

Gene list: KIR2DL1
killer cell immunoglobulin-like receptor, two domains, long cytoplasmic tail, 1. Killer cell immunoglobulin-like receptors (KIRs) are transmembrane glycoproteins expressed by natural killer cells and subsets of T cells. The KIR genes are polymorphic and highly homologous and they are found in a cluster on chromosome 19q13.4 within the 1 Mb leukocyte receptor complex (LRC). The gene content of the KIR gene cluster varies among haplotypes, although several "framework" genes are found in all haplotypes (KIR3DL3, KIR3DP1, KIR3DL4, KIR3DL2). The KIR proteins are classified by the number of extracellular immunoglobulin domains (2D or 3D) and by whether they have a long (L) or short (S) cytoplasmic domain. KIR proteins with the long cytoplasmic domain transduce inhibitory signals upon ligand binding via an immune tyrosine-based inhibitory motif (ITIM), while KIR proteins with the short cytoplasmic domain lack the ITIM motif and instead associate with the TYRO protein tyrosine kinase binding protein to transduce activating signals. The ligands for several KIR proteins are subsets of HLA class I molecules; thus, KIR proteins are thought to play an important role in regulation of the immune response. [provided by RefSeq, Jul 2008] (NCBI Entrez Gene Database, 3802)
Link: https://ncbi.nlm.nih.gov/gene/3802
